Organism: Homo sapiens
Source: Harmonizome dataset CMAP Signatures of Differentially Expressed Genes for Small Molecules
Set type: small molecule perturbation
Association: gene-small molecule associations by differential expression of gene following small molecule perturbation
Measurement: gene expression by microarray

Increased expression (99):
ABLIM3, ADGRL1, AKAP8L, ALDH7A1, ALK, AP5Z1, AQP7, BIN1, C1orf54, C3orf18, C5AR2, CACNB1, CCNT2, CD58, CEACAM5, CEBPD, CIITA, CLSTN2, COL1A2, COL6A1, CRYGC, CYP17A1, DAPK2, DICER1, DIO2,
EFNA3, ELSPBP1, EPB41L1, FBN1, GABRR2, GEMIN8, GLRB, GPATCH4, HLA-G, HLF, HMGA2, HNRNPA3P1, HOXA9, HP1BP3, IHH, IL2RG, IL6ST, INKA2, KANK1, KIR2DL1, KLHL24, LAIR1, LOC257152, LONRF3, LUZP1,
LY9, MAPK14, MSX2, MTNAP1, MXD4, N4BP3, NAV2, NCF4, NDRG2, NEMP1, NFKB2, NOD2, NPAT, NR1H4, OSBPL2, OSMR, PAFAH2, PAX8, PDE10A, PENK, PIGO, PLA2R1, PRB1, PRDM2, PSG1,
PTPRJ, RUFY3, RYR3, SEC24D, SEMA7A, SERPINA1, SFTPB, SLA, SLC1A1, SLC2A9, SLC47A1, SPTLC2, STEAP4, STX2, SULT4A1, TBCD, TNFRSF25, TNFRSF9, TNFSF4, TRIM25, TWIST1, WDR76, ZNF345, ZNF37BP

Decreased expression (99):
H1-4, SMIM8, CAPN15, ZNF639, STAG3L4, TMEM53, POLR3D, PAN2, KREMEN2, IL15RA, FBXL2, PLEKHO1, WDR47, CLEC4E, SENP2, GDPD3, SLC4A8, MFSD11, SNAI2, SLC68A1, TNFSF13, MUL1, STARD13, PTCD2, ZNF408,
USP5, NIPAL2, HTRA1, TRIM45, BRAF, CLSPN, IFI6, RNF122, MTARC1, RPS6KA4, GSTT1, IDI2-AS1, KRT8P12, SYT17, TRABD, MANBA, SLC38A12, BTBD2, CLPB, GPS1, IKZF5, SMPDL3B, H1-3, ZNF654, HMOX1,
PTDSS2, PIGZ, DSCAM, TPST2, KRI1, MAGI1, RFTN1, CALCOCO1, CAMTA1, PSKH1, TRAIP, PLA2G3, SCMH1, SUZ12P1, KMT5A, COMMD9, SAV1, MRM1, PEX12, LIMA1, PTPN13, DHX38, TRPV1, DHRS3, IL17RA,
ERN2, METTL2B, KLF2, GALT, NPIPB15, OGDH, PPIP5K1, USB1, MAP3K20, IRF6, RNF19A, LMCD1, LMNB2, ZNF747, CTSK, SCAMP4, LOC730101, DUSP2, PLA2G15, WDR91, APBB3, F8, SPIDR, ASPHD1

Gene set: ceftazidime-5473
